# GSE218060 1 V 6 DECITABINE HUMAN

Organism: Homo sapiens
Source: Enrichr library RummaGEO DrugPerturbations 2025
Set type: genes differentially expressed after treatment with a drug or compound
Resource: https://rummageo.com/

Up-regulated or higher (572):
GIMAP7 FCGR2A NSG1 SEPTIN11 UTRN ACOT9 RORA NR3C1 POTEM IRS2 RNF10 RUNX3 RYBP RAB37 HSF2 TNFAIP3 PIK3R1 HEPACAM RNASE6 CD226 PHACTR2 DCUN1D1 COMT PDCD2 DPF3
FHIT DPP4 APBA2 SESN1 NFKB1 PPP1R8 TMED2 PSMC1 SECTM1 EMB HOXC9 RPL22L1 SP100 ST20-MTHFS MAP3K5 ARPC2 KLHL4 S100B GAS6 PABPN1 DCPS RHOBTB3 RAP1GDS1 USP40 HOXB3
TENT5C TMPRSS4 SALL3 FBXL17 RGS18 BID EIF5AL1 EPB41L2 SOCS2 RPS27L ARL6IP5 TCF7L2 RNF24 TBXT SMIM14 ATP6V1C2 DCAF8 CLEC4A PSMB9 RNASE1 HOXA3 CRB2 ADAMTS1 KHDRBS3 H4C15
OPTN TMEM176A HOXA11 CAP1 STT3A FUCA2 PRMT2 MAT2A ATP1B1 MERTK ADAM30 HOXC6 OAS2 UGP2 PAG1 DUSP6 TNFSF10 B4GALT5 TRAK1 HBG2 WTAP ETF1 TESPA1 NFATC2 CA5B
SELL SMIM24 MINDY1 RAPGEF5 FZD5 RAB11A FZD6 CKAP4 GNAI2 NDN H2AX NABP1 AKT2 ETS2 GIMAP5 EIF1 MIER3 APOL4 HOXA10 AGPAT4 GBP5 POC1B MPHOSPH6 BCAT1 BTN3A1
ZNF423 GOLGA8N CISH CYTIP ANXA6 ARPC1B TSC22D1 HNRNPF ST3GAL1 ZBTB7C DDX3X ITK GBP4 CAPZA2 HDAC2 FURIN UBASH3B RGS9BP SLC2A4RG SP140 SKAP2 NPR2 FMN1 MTMR3 STAT4
ANGPTL2 NKG7 ARSG HDGFL3 PHYKPL NUTF2 PDGFRB SEC14L2 GPX1 ANXA2 ARK2C BICC1 CBX4 EFR3A ADD3 EZR GIMAP4 EPAS1 CUEDC1 DCLRE1A PRKCH PITRM1 INHBA SNAP23 RCBTB2
AMFR ITGA1 CLDND2 KDM6A RRAS2 MUC4 STMN2 YES1 ANXA4 HOXB4 IER5 MSI2 FMC1-LUC7L2 CFH TPM4 FYCO1 FASN EIF1AX IL18R1 TAF10 RAB1A RAB11FIP1 HNRNPAB IGFBP4 CFAP73
CYSLTR2 KLF2 SYNC FDFT1 VCL IL32 GPD1L SPIRE1 AMPD3 CD82 CNBP GPC4 TAB2 VCF1 WT1 RNF146 SMAD5 PDE7B SLC44A1 ARFGAP3 NFIA PRCP ZFX TRIB2 CASP1
ATP9A SKIDA1 RASSF4 CCND2 GGCX PPP3CA SLCO1B1 RGS1 CHGB PPIL4 ITGA2 CLEC1B CAPN2 WDR74 PLAGL1 MTUS2 USP46 KLHDC2 EI24 EIF4E3 GIMAP8 FRMD4B CISD3 CSNK2A2 P2RX1
SMARCA2 PLAAT3 TRAF3IP2 STK38 PCCA TUBA4A MTCH2 NEXN RAB14 IFITM2 HEBP2 DNAJC5 MCAM CSNK1A1L DLC1 LGALS1 ELAVL1 SLC22A23 RAP1A TPM3 TNFSF13B CHMP5 UMODL1 UQCC5 ARRB1
TSHZ3 NDFIP2 PDIA3 XBP1 HOXA5 MAF HOXA9 KIF4B XYLT1 ZNF333 STAT6 DZIP3 PUDP SNX10 AKR1C1 CMKLR1 RRBP1 EEA1 OXNAD1 ABCA1 PIGU TNFSF13 CTSG LOC102724023 PHF10
ACSL5 EIF4E KDM5C AUTS2 HOXA4 CDH2 ALDH9A1 SUPT20HL2 MAP3K1 ADSL JDP2 PDAP1 SCN2A PDIA6 YWHAZ AMMECR1 CHSY1 IFT20 TTC5 DPY19L1 BAALC ERO1A IGLL1 UBE2F CCNDBP1
SHFL H3-5 TIMMDC1 WDR1 TCEA3 HIF1A HS6ST2 BASP1 PHOX2A RDH10 FBXO30 STAP1 VCAM1 VTA1 INPP4B SLC4A4 STK17B ZNF608 LMO2 EPCAM SLC43A2 SLC7A8 CTHRC1 SLITRK2 TES
UBE2N B2M SLC25A42 ACTBL2 CHRDL1 ADH5 ATP5F1A PTGDR PLAC8 C2CD4B CNOT6 MGST2 MMP12 GRAMD2B CD63 CREB3L2 PRKCA HLA-B SMC1B IRX3 CD93 UBE2D3 PRMT1 EOMES PCMT1
MSRB2 PCDHB12 MTIF3 UQCC2 CD79B RBM47 SKOR1 BACE2 NPAS3 TJP1 MLLT3 WDR41 MDFIC BMPR1B GPR85 SENP2 RND3 ELL2 SLFN5 CDC42 SEPTIN6 GOLGA8J MTCH1 N4BP2L1 ZBTB38
LTF ZNF706 PRDX4 COMMD3-BMI1 USP7 ZMAT3 DEGS2 PABPC4L EBF1 CACNA1G SERPINE2 YWHAE SMAP1 ARHGAP18 SYNE3 GNG2 LITAF ZNF90 MTA1 CTR9 RBM8A POU4F1 RPL10L GALNT1 KCNJ2
MAP7 DOK6 HRH2 PRKAR2A DENND10 PHLDB2 GIMAP1 BST2 SNX1 STRA8 C6orf120 HEMK1 GAB3 TBC1D4 CRYBG1 ANTXR2 IFITM1 APOBEC3C ENPEP SERF2 ICOS PLCH1 EIF2S2 APOBEC3H PTPN20
CMTM6 ETFA ATP6V1G1 EMC4 ADI1 B3GNT2 KIAA0040 DHX34 CHURC1-FNTB MAP4K2 AKR1C2 PKP1 SRSF5 SLC35F3 RNASE4 WDR55 TAGAP HLA-C PTGER3 CFP CALCOCO2 VSIR DSE NEURL1 RRM2B
XG RBMS1 CDPF1 CHST15 MT1E DPPA4 ZBTB16 KCNK17 HMGB3 PDE3B RAB27B SORL1 DELE1 MYO10 CUL1 ALOX5AP RGS6 CTSH SEC31B ITGB1 SNX3 TTC9 RPF1 KLF3 GPRIN3
HNRNPH2 ADTRP UBE2I PSMA5 CALM1 PARP8 MORF4L1 SLC5A3 TNFRSF8 MT1M ZNF503 MYO1F OSGEP ITGAM FRMD6 SIRPA MBNL1 TM9SF2 TUBB2A PDE4B KCMF1 CR1 SH3BP5 LPAR6 DUSP3
CXCR3 PREX1 TGFBR1 CSMD1 PTGER2 CLIC4 YBX3 PAQR3 TIRAP GAPT FIS1 RHEB SERPINB1 RHOG TMEM181 BICRAL HLA-A PRDM8 CHST11 TMSB10 HBG1 DTX1 ZMYND11 GALNT2 RAP1B
EEF2K IGF1R WDR12 GTF3A PRR5L CD96 CMC1 TREML2 RUNX1T1 MAPK8 NPEPL1 EMP2 CIB1 TFEC SELPLG APP UGDH GGACT ABCB4 SUB1 HOXA1 H2AJ

Down-regulated or lower (330):
MRPL13, CCDC18, SMG1, WNK2, LYST, RPS2, KIF14, SYNRG, RAG2, DGKE, GUCY1A2, CYP2U1, FA2H, TMEM184A, RPL23, SKA3, DDX3Y, RPL7, IDH2, METRN, CRK, ASPM, CCDC152, EPHX2, MUSK,
G2E3, PTAR1, UBXN7, CDIP1, RAD21, C5orf63, CCR9, DAAM2, N4BP2L2, PARD6B, SLC20A1, ESR1, SH3GL3, TENM1, CPA4, LRBA, TMEM132C, USP1, VPS18, TLE3, FKBP5, HDAC7, LDLRAD4, SMC5, SETD2,
RPL19, GJB6, ATP1B3, EEF1D, LNPEP, KCNA3, RNF212, ISG20L2, RASSF2, NOL11, R3HDM1, RIMKLA, BEX5, RPL12, WNT5A, ANO10, ANKRD36C, MYO3A, UCHL1, CBX5, TMEM165, SH2D1A, GCSAM, MPHOSPH9, RPS17,
CCDC66, SYT1, RPS4Y1, PAEP, IKZF2, USP9Y, SNTB2, MAPRE2, APPL1, ZDBF2, TAF15, TFDP2, BCL11B, LBR, TFAP2C, POGZ, ADAMTS17, MTRFR, SCAF11, ZNF680, RGCC, GTSF1, ZFY, ABCD3, PBRM1,
BIRC6, MYEF2, LDLR, VPS13A, DUT, CYCS, BCCIP, SYTL2, LETM1, C2orf69, PCLAF, RPL38, BEX2, NDRG4, NUSAP1, RUMY3, SLC15A4, ANKRD36, RASSF6, RALGPS2, EEF1B2, RPL4, RCOR1, BLOC1S6, RPL6,
KIF22, ELOVL4, CHD1, SLC16A10, CISD1, SVIP, ERICH1, RPL22, POU2F1, ENO2, CCP110, ZGRF1, RPS15A, DCAF7, CEP152, PKN2, CD59, SLC6A15, DUSP2, CNOT6L, ERAP2, INSIG1, HEMGN, KREMEN1, PDPR,
LEF1, UBQLN2, DDI2, ZNF91, TAF8, CDCA7L, DUSP8, RBM17, DNAAF9, LRRC28, CXADR, PNMA2, TMSB15B, COA1, PCDH9, GGH, NPY, CEP63, KDM5D, RASEF, RPL32, STXBP1, TMTC2, POLK, USP44,
CSKMT, EIF3L, RPL21, FANCB, PTPDC1, DPYSL2, SDHAF3, RPS26, SPART, DUSP16, DNAJC12, TCF12, TTK, PRKDC, SFPQ, RPL29, SBNO1, CLDN19, SPAG16, PHIP, MDM4, VOPP1, PCSK5, SAMD5, CBL,
REST, ALDH7A1, CXCL3, HLTF, CFAP97, KMT2C, DYNC1H1, SIMC1, SLC35E3, BEX3, ZNF652, CD1E, NEFL, OR3A1, GLG1, NCOR2, MED13L, QSER1, DDX24, ZNF521, SLC38A1, BEND4, RAB3IP, ANKRD36B, ID3,
GKAP1, SMPD1, ZBTB44, MAD2L2, ADORA2A, LRPPRC, PRDM16, NAP1L1, SH3TC1, RORC, TOX, TMEM123, ANO6, CD8A, RAB40C, TCEAL5, CAPSL, MX1, SATB1, RPL17-C18orf32, ODF2L, CXCR4, SMAD2, FUS, RPS7,
ACVR2B, ZNF292, PITPNM2, KDM5A, NEK1, PPM1L, A2M, IRS1, PCDH10, HELLS, EEIG1, PIGX, NUP214, GPR37, LRRC58, MAT1A, APBB1IP, RESF1, RIPK4, CWF19L2, DDIT4, ARHGAP5, BCL7A, ATXN2, CLVS1,
RBM4, C3orf70, NAPEPLD, HOGA1, WDR82, HNRNPA1, SIX6, PLEKHA1, NCAPD3, SCML2, RACK1, PTCRA, OSBPL8, NR4A1, CELF2, RPL39, LMF2, CD1D, RPL23A, ID1, TUSC3, VWDE, ZBTB25, TNFRSF10A, DLG1,
NSD2, DSCAM, ARL6IP1, UQCRC2, MNS1, RPL35A, EIF1AY, TXN2, MAP3K20, GCC2, NAT14, ZNF107, LTA4H, RPL26, SACS, ANKFN1, PIGL, DAB2, DIAPH3, ZC3H8, PRXL2A, ACSL3, ABHD5, TSLIG3B, GTSE1,
KIAA1549L, TARP, SRSF8, RNF182, HRK

Study: GSE218060
